Organism: Mus musculus
Source: Enrichr library HDSigDB Mouse 2021
Set type: gene signatures collected for Huntington's disease research
Resource: https://www.hdinhd.org/

Genes (155):
Aars2, Abhd14b, Acadm, Acadvl, Acot1, Acp2, Adam10, Adprh, Ahi1, Akap12, Akap8, Aldh3a2, Amt, Anp32b, Aplp1, Apmap, Asl, B2m, Cadm3, Cbx5, Cd82, Cep97, Champ1, Chkb, Cirbp,
Ckap5, Cmpk2, Cpox, Ctsb, Dcakd, Dis3, Dus3l, Elavl2, Elp4, Emb, Enpp6, Erlec1, Fahd1, Fam120c, Fam169a, Fbxo22, Fech, Fhl1, Flnb, Gaa, Gabrb1, Gale, Gcn1, Glo1, Gng11,
Gng2, Gng4, Golph3, Gprasp1, Gprasp2, Gprin1, Grk2, Gsto1, Gstt1, Hacd2, Hadhb, Hap1, Hars2, Hs1bp3, Hsd17b11, Hsdl2, Hspa13, Htra2, Itga3, L1cam, Lcp1, Lmbrd2, Lmnb1, Lmnb2, Luc7l2,
M6pr, Macrod1, Mast1, Mcat, Me1, Mri1, Mrps22, Mtss2, Nbas, Ndc1, Nisch, Nova1, Nup160, P2rx7, Pafah1b3, Pbrm1, Pcsk1n, Pfas, Pgm2, Plppr2, Pmm1, Pmm2, Prepl, Prkar1a, Prkra,
Psmd12, Psmd6, Psme1, Psme2, Pspc1, Ptbp1, Ptgds, Rdx, Rictor, Rlbp1, Rnpep, Rpa2, Rpl23a, Rpl36, S100a16, S100a6, Scarb2, Sec61a1, Selenoo, Serpinb9h, Sh3bgrl, Shmt2, Slc25a18, Smarca4, Smc3,
Smpd4, Snd1, Snx12, Snx17, Spryd7, Stat1, Stx12, Stx7, Tapt1, Tbc1d24, Thoc2l, Thtpa, Timm29, Tjp2, Tm9sf4, Tmem9b, Tmx1, Tpm4, Trim28, Trip12, Tsn, Tsnax, Uba2, Ublcp1, Ubr3,
Usp39, Vps26c, Zc3hc1, Zmpste24, Zmym3

Set: Up-regulated Proteins In The Striatum Of R6/2 Vs WT PXD008099
